Organism: Homo sapiens
Source: Enrichr library LINCS L1000 Chem Pert
Set type: genes differentially expressed after treatment with a drug or compound
Resource: https://clue.io/

Up-regulated or higher (42):
- FOSL1 (FOS like 1, AP-1 transcription factor subunit)
- GBP2 (guanylate binding protein 2)
- ATP6V0E2 (ATPase H+ transporting V0 subunit e2)
- MDM2 (MDM2 proto-oncogene)
- KRT17 (keratin 17)
- LAPTM5 (lysosomal protein transmembrane 5)
- INPP1 (inositol polyphosphate-1-phosphatase)
- SRGN (serglycin)
- SELENOP (selenoprotein P)
- ELF1 (E74 like ETS transcription factor 1)
- SFRP4 (secreted frizzled related protein 4)
- FOLR1 (folate receptor alpha)
- STOM (stomatin)
- NR4A2 (nuclear receptor subfamily 4 group A member 2)
- TRIM22 (tripartite motif containing 22)
- YWHAB (tyrosine 3-monooxygenase/tryptophan 5-monooxygenase activation protein beta)
- NTRK2 (neurotrophic receptor tyrosine kinase 2)
- SESN1 (sestrin 1)
- GCH1 (GTP cyclohydrolase 1)
- RALGDS (ral guanine nucleotide dissociation stimulator)
- CDKN1A (cyclin dependent kinase inhibitor 1A)
- SOX9 (SRY-box transcription factor 9)
- TENT5A (terminal nucleotidyltransferase 5A)
- SH3YL1 (SH3 and SYLF domain containing 1)
- DNAJC6 (DnaJ heat shock protein family (Hsp40) member C6)
- CSTA (cystatin A)
- HBB (hemoglobin subunit beta)
- HLA-DRA (major histocompatibility complex, class II, DR alpha)
- GADD45A (growth arrest and DNA damage inducible alpha)
- PHLDA2 (pleckstrin homology like domain family A member 2)
- PSTPIP2 (proline-serine-threonine phosphatase interacting protein 2)
- PTN (pleiotrophin)
- JAG1 (jagged canonical Notch ligand 1)
- FOXJ3 (forkhead box J3)
- FUCA1 (alpha-L-fucosidase 1)
- S100A2 (S100 calcium binding protein A2)
- SAT1 (spermidine/spermine N1-acetyltransferase 1)
- MCL1 (MCL1 apoptosis regulator, BCL2 family member)
- ZMAT3 (zinc finger matrin-type 3)
- CXCL10 (C-X-C motif chemokine ligand 10)
- GBP1 (guanylate binding protein 1)
- DUSP14 (dual specificity phosphatase 14)

Down-regulated or lower (34):
- ACTA1 (actin alpha 1, skeletal muscle)
- BEX1 (brain expressed X-linked 1)
- C2CD5 (C2 calcium dependent domain containing 5)
- CARHSP1 (calcium regulated heat stable protein 1)
- CD24 (CD24 molecule)
- DIPK1A (divergent protein kinase domain 1A)
- EMP2 (epithelial membrane protein 2)
- FDFT1 (farnesyl-diphosphate farnesyltransferase 1)
- FST (follistatin)
- GSE1 (Gse1 coiled-coil protein)
- LOC100505650
- LUM (lumican)
- MB (myoglobin)
- MRPL19 (mitochondrial ribosomal protein L19)
- NTS (neurotensin)
- P3H2 (prolyl 3-hydroxylase 2)
- PAPSS2 (3'-phosphoadenosine 5'-phosphosulfate synthase 2)
- PLK1 (polo like kinase 1)
- POLE2 (DNA polymerase epsilon 2, accessory subunit)
- PPL (periplakin)
- PROM1 (prominin 1)
- PSD3 (pleckstrin and Sec7 domain containing 3)
- PTGER2 (prostaglandin E receptor 2)
- SERPINA1 (serpin family A member 1)
- SFRP1 (secreted frizzled related protein 1)
- SHB (SH2 domain containing adaptor protein B)
- STUB1 (STIP1 homology and U-box containing protein 1)
- TNFRSF11B (TNF receptor superfamily member 11b)
- TOX3 (TOX high mobility group box family member 3)
- TPSAB1 (tryptase alpha/beta 1)
- TPSB2 (tryptase beta 2)
- TUBA1A (tubulin alpha 1a)
- TUBB4B (tubulin beta 4B class IVb)
- WNT5A (Wnt family member 5A)

Set: LJP007 HEPG2 24H-PHA-767491-3.33
